Organism: Homo sapiens
Source: CM4AI KOLF21J CRISPRi Gene Perturbation Atlas, Harmonizome

Up-regulated genes (317):
PHOSPHO1, GJA1, SMIM43, IL10RA, SPNS2, UPK2, PSG8, VSTM2L, TMEM139, ARHGAP18, UBA7, LY96, PRAM1, CD69, MUC1, MMD, GRM2, PSORS1C1, RELN, SIGLEC7, FAM3B, UCN, MTA3, FGF9, POSTN,
BCL7C, ATG5, GRHL1, DDHD2, ZNF563, CAMK2A, AHCTF1, FGF8, CCDC13, CALHM3, NOS1, KLK6, ADTRP, SLC4A9, LRIT3, ZNF17, CCL5, PCP4L1, IGFBP5, MRLN, CLC, SLCO1C1, ACSM2A, INSL6, SGPP2,
GLT6D1, C11orf91, KMO, SERPINB9, ELOVL3, KCNK15, ADGRF5, MYL5, TLR7, TMED6, TRIM50, PAPOLB, TMOD4, KCNS2, SIM1, HIC1, CTXN2, LDB3, UBE2H, ABCA4, MLST8, PEAK3, ADAM33, SHD, EXD1,
PELI2, NOP16, CXCL1, GRIN3A, MTPN, ZNF750, SIX3, IGBP1, RASSF6, DLX5, SHISA6, ACHE, ATF2, RASAL3, NFIX, GLRX3, IPO9, DNAH1, ZNF282, SMPX, AIPL1, PIP4P1, OPRM1, ASXL2, CABP4,
CNOT3, LY6H, MFHAS1, TSPAN16, WDR48, TBX15, LAIR1, CYLD, BAHCC1, SMCHD1, EPB41L2, C8orf48, PAX2, EYA1, CLDN34, C11orf86, SCAMP1, KLHL35, B4GALT4, GDF9, C15orf40, GOLGA6L4, PYGB, ZP2, VWC2L,
C5AR2, GJA3, ARHGAP6, EVI2A, SLC23A1, ZNF99, OR5V1, UTS2, ZNF473, TAFA4, GPR83, ARHGEF9, ABCG4, LGALS4, NUTM2G, SMKR1, STARD6, DRP2, DNAAF8, TBX22, KCNE3, ST6GALNAC6, CFAP74, ANKRD17, PDE10A,
C1GALT1, TBC1D12, SLC26A9, USPL1, ABHD17B, NRG1, PTAFR, ZDHHC13, FAM135A, SLCO2B1, SLC31A2, STXBP4, SERPINB7, ZNF503, CLDN9, BRINP3, CRYGB, SAMD10, SPATS1, SLX1B, EIF2B4, ARL14EPL, ACVR2A, C10orf105, FILIP1L,
VSTM4, ASXL1, MLN, NPIPA9, MTTP, MRM2, SPATA31E1, ARL4C, ST8SIA4, SESN3, GZMM, CHST5, C3orf80, ADAMTS18, SVEP1, CD8B, ADAMTSL2, LRRC25, PSD4, SNAI2, PRKRIP1, GALNT15, ZSWIM2, IRX3, SMIM10L1,
DSG1, VCX, CARD18, FRS3, GAL3ST2, TMEM150B, LHX2, CHADL, PTGES2, KCNA1, RPS27L, SOX10, LOC124903233, ACTG2, ADAM12, SERF1A, FAM43B, NUP160, CLEC18C, COL6A6, LGR6, PAG1, TUBA3E, SIRT5, ATP6V1G2,
ANKRD33, NQO1, POU2AF1, CCDC80, GOLGA8H, MAGEB17, CCN5, KIF19, LRRC4B, HES3, FOXO1, GABRR2, SLC2A9, IQCN, C9orf85, MORN5, C6orf58, CBX8, NYNRIN, ECE2, SLC51B, TRAF3IP3, STAT1, HTR4, SPMIP11,
ERVFRD-1, LOC122539214, GALNT5, DLK1, RORC, GDF6, STRC, DUSP28, PAX7, TSACC, CCDC154, ANGPT4, KLHL34, KLRF1, CXCR2, IFNAR1, STOM, LRRC24, GPR158, SLC5A11, CDH19, PMCH, CCDC142, GPR162, TUBB8,
CYP4Z1, CFAP221, CATSPERT, CLEC4C, AJM1, RPH3A, CCDC163, GJC2, CASP4, CYB561D2, CFAP126, SCYL1, MYADML2, CCDC136, SYCP1, F5, PTP4A1, ZAN, TNFAIP1, ACTA1, ADAM29, ANKHD1, RAMACL, LYZL4, SMPD1,
GIPC3, ZNF575, RAB3GAP2, MPPED1, MARVELD2, LRRC39, BCAS1, AVPR1A, ZEB2, CXCL2, ASB12, RTP1, EMCN, NPAS4, SLC7A14, WEE2, PPP1R27

Silenced gene: SF3A1
